# CELF1

Organism: Homo sapiens
Source: Harmonizome dataset LINCS L1000 CMAP CRISPR Knockout Consensus Signatures
Set type: gene perturbation
Association: gene-gene associations by differential expression of gene A following perturbation of gene B
Measurement: gene expression by L1000 assay

CUGBP, Elav-like family member 1. Members of the CELF/BRUNOL protein family contain two N-terminal RNA recognition motif (RRM) domains, one C-terminal RRM domain, and a divergent segment of 160-230 aa between the second and third RRM domains. Members of this protein family regulate pre-mRNA alternative splicing and may also be involved in mRNA editing, and translation. This gene may play a role in myotonic dystrophy type 1 (DM1) via interactions with the dystrophia myotonica-protein kinase (DMPK) gene. Alternative splicing results in multiple transcript variants encoding different isoforms. [provided by RefSeq, Jul 2008] (NCBI Entrez Gene Database, 10658)

Increased expression (249):
NRN1, XIC, TSPAN8, TFF1, RGCC, MTUS1, HBB, S100A8, S100P, S100A9, NUDT9, MAGEA3, TFF3, KLK10, COPS7A, GPX2, F2RL1, S100A12, HOXB7, RAPGEF5, TCIM, ALDH1A1, CLDND1, CXCL8, BGN,
LMO2, LGALS4, TCN1, ANXA1, CEACAM6, CD93, SLC12A2, SERPINA1, CA2, CLIC5, EDN3, GPA33, PSAT1, EGR2, LY96, TMEM176A, ETHE1, UGT2B28, BMP4, TMEM176B, PIGP, CXCL5, GNAI1, MSX1, DSG3,
PDE4B, IL1R2, ESRP1, ACKR3, SLC31A2, AGPS, MUC2, MMP12, ATG5, MPO, MRPL19, AKAP12, ATF3, ELANE, GLUL, CAV1, CHMP2B, CLEC2B, ANXA3, IL33R, SPINK4, PLPBP, CFH, CXADR, EIF5,
POU4F1, MDFIC, SCNN1A, FERMT1, PEX2, SLC35A5, CLCA1, EDNRB, SERPINB5, GSTP1, MAB21L2, HMGCS2, SPRR3, ERAP2, MAGEA12, PI3, CALB1, CALCRL, EGR1, ITGA6, COMMD10, LRP4, CIAO3, MRPL18, CXCL12,
EXOC5, EDN1, SLC1A1, MAL, KRT20, CRIP1, GUCY2C, GALNT12, ABLIM1, BRCA1, FABP1, ARL14, BTG3, NUP37, MRPS28, PTGS2, GOLT1B, PKP2, SPARCL1, CTTN, CAV2, DAXX, DAZAP2, SLC39A14, MRPL39,
MRPS7, CTSS, CEACAM7, DMAC2L, NAB1, ATP10B, LINC00623, STON1, CEMIP, STEAP1, EIF4EBP1, FZD6, COLEC11, FABP4, PBK, C7, MRPL42, FCGR3B, FZD5, BMP7, CEACAM5, TMPRSS4, MMP10, FGFR2, CDH5,
CD200, IFRD2, BAALC, TMEM204, BMP6, TP53I3, ENPP2, HPGD, ERG, CCN2, SET, PRMT5, BHLHE41, OXA1L, SRPX2, HACD3, NEDD9, RCAN1, CXCL6, DCTN4, PRKCQ, SLC2A5, DKK1, EAPP, GGH,
CCNA2, ELAVL1, GSTA1, PPA1, PSMA3, FA2H, MMP3, FDX1, RELB, GRPEL1, PSMC3, TCP1, IVNS1ABP, KRT13, FABP7, INHBA, HSPD1, NCK1, CD34, SGK1, TCF21, GJA1, JPT2, CASP10, STX7,
SOX17, ACP1, MNAT1, ITM2C, KPNA4, MCTS1, ALOX5AP, DEFA5, RPRD1A, ME2, ANXA2P2, RFC2, SMAGP, PTH2R, DPYSL3, TMEM14A, GSTO1, APOLD1, PSMA6, EVI2A, MYO1B, CRK, CSTA, VWF, HSBP1,
PON3, PCSK6, ATP6V1C1, PDZK1, PRTN3, ATG3, MUC5B, MNDA, CASP4, MAP7, NDUFA8, GRB7, LASP1, RMDN1, S100A10, IGBP1, PWP1, HSP90AA1, FOXG1, REEP5, LYZ, SLPI, HCCS, DYRK4

Decreased expression (250):
SSBP2, IFI6, IFI44L, PEG10, MX1, RPS4Y1, TXLNA, BST2, STK26, CYP1B1, DEGS1, PRKAR2B, CPM, LDOC1, HERC6, IFIT1, GNAS, COCH, KDM5D, ZNF91, COG7, ISG15, MEIS2, NPY, GPX3,
GSDME, IRF7, CDC20, XAF1, AMIGO2, TBL1X, FTH1, ENC1, EIF1AY, SIDT2, RAPSN, KANK2, DCLK1, OAS1, ACSL1, PLD3, TSPYL5, LY6E, CFB, PDGFC, DDX60, CA12, PIK3R1, LYN, PRKCB,
NAV2, PTP4A2, COL4A5, HNMT, GFOD3P, NEFH, IFI44, NOTCH2NLA, TMEM158, DENND5A, MAGED1, ABAT, PDPK1, TFPI2, RNF167, PPP1R1A, TIMM22, IGFBP5, PCP4, PLAAT4, PLIN2, CTSH, SKIC2, RPRD2, FASN,
NAPA, RTN2, GAL, PTP4A3, OSBPL8, EMP3, LGALS3BP, FADS1, COL4A6, PDE10A, PLAAT3, IGFBP1, OAS3, RXRA, GLS, RAP2A, NVL, CKAP4, THBS1, IRF9, AZGP1, SLC24A3, RSAD2, MICAL1, SMARCA4,
ARMCX1, SUCO, COLEC12, BLNK, RERE, COL9A2, TM7SF2, RTN1, PTN, NFAT5, ATP7A, PMP22, PLCB3, PLK2, ERBB2, REC8, ADARB1, PHACTR2, ZNF512B, MBL2, CHKB, MAN1C1, TMX4, SOAT1, ATP2B4,
DDX3Y, STK38, NCDN, MX2, PBX3, TGM2, VEGFA, IFIT3, DLK1, ZZEF1, LAMB1, PFKM, EML3, RAB8A, APOBEC3G, ALDH3A2, CKM, GALNT11, MAP9, ADAM9, REEP1, LGALS1, PDLIM7, CRLF1, TGFBI,
SIX2, GTF3C1, NCOA3, TIMP3, NUMA1, EHMT2, UBE2L6, NISCH, HOXC10, IGSF3, NPTN, ZFP36L1, LMNA, PRKAR1A, SQLE, PDLIM3, ZSWIM8, SAFB2, SDC3, DKFZP586I1420, PEG3, NBPF10, SGSM2, TNC, NFIC,
ALDH4A1, ARHGEF12, ARHGAP17, P4HTM, NNAT, NRIP3, NBEA, ABCC3, KDM5A, EREG, ZNF331, AGAP1, KIAA0513, FN1, TLK2, ADAR, LITAF, KCND3, PARP12, EFNB2, EDNRA, ZBTB38, DUSP5, ACADVL, GNA11,
ACSL3, SCUBE2, WT1, UBR4, THOC2, RIGI, WASL, MACROD1, HERC5, KRT14, PHLDA2, DPYSL2, TRPS1, HLA-DQA1, TUBB2A, ALDH7A1, SYNE1, SVIL, OBSL1, TRIB2, CHRDL1, TTC39A, DES, TOB1, G6PD,
SMYD3, SLC38A1, VTCN1, RBPMS, MINK1, JCHAIN, BRD4, STEAP3, JAG1, PIKFYVE, TUBA4A, SFN, PLEC, PHACTR1, LCP1, PTK7, APLP2, MLLT3, H2BC12, SOWAHC, SLC4A2, AKR1C2, TPSAB1, HSPB1, APOD

Link: https://ncbi.nlm.nih.gov/gene/10658
